Gene set: ATN-161
Species: Homo sapiens
Database: Enrichr library LINCS L1000 Chem Pert Consensus Sigs
Set type: genes differentially expressed after treatment with a drug or compound
Resource: https://maayanlab.cloud/sigcom-lincs/#/Download

Up-regulated or higher (249):
SYT1 PCNA TMPRSS4 PFKL AMBP CCL20 CCNF GABRA1 QPRT OLFM1 LTBP3 SEZ6L2 MSLN FASN ARHGAP5 CISH LUM KLK6 NPAS2 FHOD1 SCGB1D2 SLC39A4 THAP11 ETV4 GUCY1B1
PCOLCE SCGB2A1 MPZL2 FXYD1 GTSE1 ALB LYPD1 SCML1 RWDD2B MSH6 SPOCK1 MCM4 UBE2N ASGR2 HMGA1 CFB RBM15 VCAM1 LY6E RTN1 ATP2B2 KCTD14 CHIC2 MCM5 HNRNPA3
RPS6KA5 TIMM9 RGL1 GPX2 GALNT6 APOH EPPK1 DDAH1 LY86 MCAM RGS5 DAAM2 ATP7B GPR143 WASF1 PLXNC1 CHD1L MBP NUAK1 RIPK4 CHMP6 RNASE1 PHTF2 SLC12A5 PDE9A
LXN SPRY4 OGFOD3 CRELD2 FANCG RNH1 RAP1GAP2 PIR GUCY1A1 EXT1 DUSP6 SPRY1 CRISPLD2 CD320 KCNS3 CADM1 BST2 SLPI TPPP3 DUSP9 HAL MDK TLE2 TMEM97 L1CAM
DTX4 CYBA ANO1 HSPA12A IL1RAP DYNC1LI1 NVL SHC1 GPRASP1 OXA1L THEM6 ZNF586 KRT7 MAD2L1 ADCY1 TMT1A ASRGL1 TMEM70 OAS3 SLCO4A1 RPS4Y1 TIAM1 WASHC4 RGS4 EEF1A2
SOX9 HK2 DTL EPS8 TMEM165 LGR5 RELN PTP4A3 KRT23 AGT TESC LRIG1 GOLGA8A SNAP25 PRPS2 HSPH1 PDE4A MN1 COMP ST18 CLASP2 ADIRF NR2F2 NEFH ISYNA1
ACKR3 PLPP2 FGL1 OLFML3 SMC1A CES1 CD200 COL10A1 SYN1 TOP2A KLK7 BGN CADPS2 BEX4 HSD17B2 NINJ2 SERPINF1 GGCT RIMBP2 RAB40B CCP110 SCG5 NSG2 FOXM1 TSPAN8
CACYBP CASP7 KLK8 CFH RCAN2 PLTP TMPRSS3 FBLN1 RAPGEF5 MUC5B RNF144A ALOX5 SUB1 TYMS COL5A1 MUC16 MYRF ASPN CLDN10 ATP1A3 HSPA2 CDT1 MTRR DKK3 CENPU
IDH2 ANXA4 SST PLOD2 GTPBP8 PCLAF ZBED1 SCAND1 DIPK1A CRYM PDGFRB UBE2C STXBP6 HES1 LPAR1 GRIA2 IL1R1 SLC20A1 HSPA6 TF PLLP LAMB1 AHSG COXFA4 CCNE1
UBA2 HOXD1 LAMP5 LGALS3BP MT1M PENK SMYD3 GPC3 MCM2 PDGFRA GPX1 DACT1 THY1 ARNT2 MMD PDZD2 APOB EPCAM LIMCH1 ITM2C NREP CDC45 FOLR1 ATP6V1B1

Down-regulated or lower (242):
HLA-DRB1, AMACR, CST3, S100A11, KLF4, IL32, CAPG, HOPX, PDGFD, DLG5, EREG, GNA13, TLR4, AKR1B10, IRS2, MAP4K4, SQSTM1, GZMH, HLX, ACTA1, BLVRB, RRAS, GYPC, ERAP2, SERPINB3,
CTSB, ELL2, ID3, MKNK2, SERPINB4, HSD11B1, S100A2, CPA3, DSG1, REEP5, FUCA1, SLC2A5, PNKP, DDIT4, IKBKE, HLA-B, CYP7A1, ORMDL2, CD14, SERPINE2, TACC1, ARG2, MAP3K7CL, CTSG, PTGS2,
ACLY, LIPG, KRT6A, EMP1, MPO, SH3BGRL3, SLC39A14, VAMP5, SGPL1, CYP27B1, ACSL1, FOXD1, SAMD9, LY6D, MS4A1, DNASE2, CLIC3, CHAC1, TARP, KRT1, STC2, GRN, MMP9, NUPR1, KRT15,
TSPAN5, CCL5, CIAO3, CRYBG1, PLA2G7, KLHL41, PI3, DSP, TFF1, DAZAP2, TFPI, RGS13, RAD23B, FGFR1, CYP1B1, SPINK2, LRP10, FCN1, ANXA1, TSC22D3, CRYAB, ADAM10, IGFBP4, CPD, CLEC2D,
CITED2, SLC39A6, MYO1B, TP53I3, ATP8B4, PLS3, CRABP2, TNNC1, KRT16, DHRS7, IL1A, CAPN2, LCK, BMP2, ATP10D, ANXA2, SELL, MT2A, PPP1R11, RFTN1, STUB1, HERPUD1, TUBB2A, THBD, VAMP7,
PSAT1, CYP1A1, SMCO4, MAPKAPK2, GZMA, SMAD3, AHNAK, SMPDL3A, RHOBTB3, MT1H, PRDX1, PGAM1, TSPAN31, KLRB1, IL1RN, PKP1, VAMP8, HBB, TBX3, CLEC2B, LMO4, CAV1, FCGBP, ACOT9, GNAI1,
MMP7, BCAT1, EZR, NPR3, PNRC1, RIOK3, KDR, ADRB2, CTH, TMPRSS11E, CXCL5, FHL1, CEBPG, ASNS, LEPR, RAB13, RASGRP3, CHI3L1, TTN, POLG2, CCN1, SPP1, FABP7, SAT1, LAMP3,
CLCA4, TBC1D1, ACTC1, NMB, TMOD3, FABP4, NR3C1, TP63, CTSH, KLF6, EDNRB, SERPINB5, CCND1, DSC3, VNN1, CDKN1A, S100A9, CCR7, CEACAM6, NAT1, KRT6B, CDC20, SIRT3, HPGD, DSG3,
FSTL1, PER1, MXRA7, HACD1, CYP3A5, IGFBP5, PXDN, XPO7, AIM2, CSTA, RETREG1, FOSB, SLC7A11, HEBP2, S100A10, GZMK, PDK4, RHOA, SPRR1B, NFATC3, RHCG, DDIT3, LYRM2, FBN2, CD44,
RAB29, ATF3, CD59, SLC1A1, DUOX2, RNF167, KRT5, ITK, CES2, MAFB, CAV2, CRNN, GM2A, MT1X, KLF9, KRT13, CDK19
